# paclitaxel-640

Organism: Homo sapiens
Source: Harmonizome dataset CMAP Signatures of Differentially Expressed Genes for Small Molecules
Set type: small molecule perturbation
Association: gene-small molecule associations by differential expression of gene following small molecule perturbation
Measurement: gene expression by microarray

Increased expression (99):
- ADD2 (adducin 2)
- GML (glycosylphosphatidylinositol anchored molecule like)
- CLXN (calaxin)
- REC8 (REC8 meiotic cohesin complex component)
- DAPK2 (death associated protein kinase 2)
- ARR3 (arrestin 3)
- CASP3 (caspase 3)
- CEACAM5 (CEA cell adhesion molecule 5)
- CACNA1I (calcium voltage-gated channel subunit alpha1 I)
- DNMT3A (DNA methyltransferase 3 alpha)
- TCL1A (TCL1 family AKT coactivator A)
- MTMR2 (myotubularin related protein 2)
- GNA14 (G protein subunit alpha 14)
- KLHL18 (kelch like family member 18)
- TBXA2R (thromboxane A2 receptor)
- TUBGCP4 (tubulin gamma complex component 4)
- TLE1 (TLE family member 1, transcriptional corepressor)
- ZMAT5 (zinc finger matrin-type 5)
- GIMAP5 (GTPase, IMAP family member 5)
- NAA11 (N-alpha-acetyltransferase 11, NatA catalytic subunit)
- VEZF1 (vascular endothelial zinc finger 1)
- COLGALT2 (collagen beta(1-O)galactosyltransferase 2)
- PARD6B (par-6 family cell polarity regulator beta)
- FSCN3 (fascin actin-bundling protein 3)
- SGCD (sarcoglycan delta)
- PTGDS (prostaglandin D2 synthase)
- AAGAB (alpha and gamma adaptin binding protein)
- FXYD6 (FXYD domain containing ion transport regulator 6)
- STK11 (serine/threonine kinase 11)
- LILRA2 (leukocyte immunoglobulin like receptor A2)
- LRP6 (LDL receptor related protein 6)
- FEZ2 (fasciculation and elongation protein zeta 2)
- SLC17A7 (solute carrier family 17 member 7)
- TRBC1 (T cell receptor beta constant 1)
- SIL1 (SIL1 nucleotide exchange factor)
- P2RX2 (purinergic receptor P2X 2)
- ZMYM5 (zinc finger MYM-type containing 5)
- ERP44 (endoplasmic reticulum protein 44)
- MED13L (mediator complex subunit 13L)
- GPATCH8 (G-patch domain containing 8)
- KIR2DS1 (killer cell immunoglobulin like receptor, two Ig domains and short cytoplasmic tail 1)
- AQP1 (aquaporin 1 (Colton blood group))
- CHRM4 (cholinergic receptor muscarinic 4)
- ARL4D (ARF like GTPase 4D)
- CCN4 (cellular communication network factor 4)
- EVPL (envoplakin)
- PVR (PVR cell adhesion molecule)
- UBE2O (ubiquitin conjugating enzyme E2 O)
- ADCY1 (adenylate cyclase 1)
- DNAH3 (dynein axonemal heavy chain 3)
- ATP6V0E1 (ATPase H+ transporting V0 subunit e1)
- SIRPA (signal regulatory protein alpha)
- BHMT (betaine--homocysteine S-methyltransferase)
- FANCA (FA complementation group A)
- ATXN8OS (ATXN8 opposite strand lncRNA)
- CDS1 (CDP-diacylglycerol synthase 1)
- KHDRBS1 (KH RNA binding domain containing, signal transduction associated 1)
- PCDHGB5 (protocadherin gamma subfamily B, 5)
- TBC1D4 (TBC1 domain family member 4)
- KIR2DL3 (killer cell immunoglobulin like receptor, two Ig domains and long cytoplasmic tail 3)
- NGLY1 (N-glycanase 1)
- SLC22A14 (solute carrier family 22 member 14)
- GTPBP4 (GTP binding protein 4)
- PCDHGA3 (protocadherin gamma subfamily A, 3)
- ID2 (inhibitor of DNA binding 2)
- LOC440792
- ARHGAP19 (Rho GTPase activating protein 19)
- SFRP4 (secreted frizzled related protein 4)
- NXPH3 (neurexophilin 3)
- ELF4 (E74 like ETS transcription factor 4)
- TLK1 (tousled like kinase 1)
- GRK6 (G protein-coupled receptor kinase 6)
- FRMD1 (FERM domain containing 1)
- RPLP2 (ribosomal protein lateral stalk subunit P2)
- DNAJC24 (DnaJ heat shock protein family (Hsp40) member C24)
- TP63 (tumor protein p63)
- SH2D4A (SH2 domain containing 4A)
- SIGLEC15 (sialic acid binding Ig like lectin 15)
- RPS11 (ribosomal protein S11)
- TMEM51 (transmembrane protein 51)
- MEGF9 (multiple EGF like domains 9)
- EFEMP2 (EGF-like fibulin extracellular matrix protein 2)
- RGS3 (regulator of G protein signaling 3)
- CELA3A (chymotrypsin like elastase 3A)
- CRYBG2 (crystallin beta-gamma domain containing 2)
- GPR35 (G protein-coupled receptor 35)
- ZSWIM1 (zinc finger SWIM-type containing 1)
- GSTCD (glutathione S-transferase C-terminal domain containing)
- ATP9A (ATPase phospholipid transporting 9A)
- EEF1E1 (eukaryotic translation elongation factor 1 epsilon 1)
- PSG4 (pregnancy specific beta-1-glycoprotein 4)
- FCHSD2 (FCH and double SH3 domains 2)
- WDR48 (WD repeat domain 48)
- EIF4G3 (eukaryotic translation initiation factor 4 gamma 3)
- ENG (endoglin)
- VENTX (VENT homeobox)
- EFNA3 (ephrin A3)
- FOLH1 (folate hydrolase 1)
- GABRQ (gamma-aminobutyric acid type A receptor subunit theta)

Decreased expression (98):
- ABHD18 (abhydrolase domain containing 18)
- ABHD3 (abhydrolase domain containing 3, phospholipase)
- ADCYAP1R1 (ADCYAP receptor type I)
- AHCTF1 (AT-hook containing transcription factor 1)
- ALDH2 (aldehyde dehydrogenase 2 family member)
- AP4M1 (adaptor related protein complex 4 subunit mu 1)
- APOBEC1 (apolipoprotein B mRNA editing enzyme catalytic subunit 1)
- ARHGAP45 (Rho GTPase activating protein 45)
- ATG2B (autophagy related 2B)
- AURKC (aurora kinase C)
- BCL9 (BCL9 transcription coactivator)
- BIK (BCL2 interacting killer)
- BRPF1 (bromodomain and PHD finger containing 1)
- CBX2 (chromobox 2)
- CCNL2 (cyclin L2)
- CCNP (cyclin P)
- CEP131 (centrosomal protein 131)
- CNKSR1 (connector enhancer of kinase suppressor of Ras 1)
- CNNM4 (cyclin and CBS domain divalent metal cation transport mediator 4)
- CORO7 (coronin 7)
- CROCCP2 (CROCC pseudogene 2)
- CTAGE9 (CTAGE family member 9)
- CYP26A1 (cytochrome P450 family 26 subfamily A member 1)
- DHTKD1 (dehydrogenase E1 and transketolase domain containing 1)
- DKFZP586I1420 (uncharacterized protein DKFZp586I1420)
- DPEP1 (dipeptidase 1)
- DRP2 (dystrophin related protein 2)
- DUSP2 (dual specificity phosphatase 2)
- EFHC1 (EF-hand domain containing 1)
- EPHA4 (EPH receptor A4)
- FBXO31 (F-box protein 31)
- FKBP10 (FKBP prolyl isomerase 10)
- GAREM1 (GRB2 associated regulator of MAPK1 subtype 1)
- GJB1 (gap junction protein beta 1)
- GMIP (GEM interacting protein)
- GNG13 (G protein subunit gamma 13)
- GPRASP3 (G protein-coupled receptor associated sorting protein family member 3)
- GUSBP3 (GUSB pseudogene 3)
- H2AC14 (H2A clustered histone 14)
- H2AC17 (H2A clustered histone 17)
- H2AJ (H2A.J histone)
- IGKV1D-13 (immunoglobulin kappa variable 1D-13)
- KCNMB3 (potassium calcium-activated channel subfamily M regulatory beta subunit 3)
- KDM8 (lysine demethylase 8 (putative))
- LGMN (legumain)
- LHX6 (LIM homeobox 6)
- LOC100272216
- LPXN (leupaxin)
- LSM14B (LSM family member 14B)
- MAFG (MAF bZIP transcription factor G)
- MAGOHB (mago homolog B, exon junction complex subunit)
- MED17 (mediator complex subunit 17)
- METTL16 (methyltransferase 16, RNA N6-adenosine)
- MFGE8 (milk fat globule EGF and factor V/VIII domain containing)
- MFSD12 (major facilitator superfamily domain containing 12)
- MIR22HG (MIR22 host gene)
- MTARC1 (mitochondrial amidoxime reducing component 1)
- OMG (oligodendrocyte myelin glycoprotein)
- OR1D2 (olfactory receptor family 1 subfamily D member 2)
- PCOTH (prostate and testis expressed opposite C1QTNF9B and MIPEP)
- PCSK7 (proprotein convertase subtilisin/kexin type 7)
- PDZRN3 (PDZ domain containing ring finger 3)
- PHC1 (polyhomeotic homolog 1)
- PILRB (paired immunoglobin like type 2 receptor beta)
- PKD2 (polycystin 2, transient receptor potential cation channel)
- POGLUT1 (protein O-glucosyltransferase 1)
- PRKRIP1 (PRKR interacting protein 1)
- PRLH (prolactin releasing hormone)
- PRY (PTPN13 like Y-linked)
- PWP2 (PWP2 small subunit processome component)
- RAPGEF6 (Rap guanine nucleotide exchange factor 6)
- RLBP1 (retinaldehyde binding protein 1)
- RNF122 (ring finger protein 122)
- RPAP2 (RNA polymerase II associated protein 2)
- SCIN (scinderin)
- SLC39A7 (solute carrier family 39 member 7)
- SLC6A3 (solute carrier family 6 member 3)
- SLC7A2 (solute carrier family 7 member 2)
- SNHG3 (small nucleolar RNA host gene 3)
- SNX6 (sorting nexin 6)
- SOX3 (SRY-box transcription factor 3)
- SPINK5 (serine peptidase inhibitor Kazal type 5)
- ST3GAL1 (ST3 beta-galactoside alpha-2,3-sialyltransferase 1)
- STAC (SH3 and cysteine rich domain)
- TAF15 (TATA-box binding protein associated factor 15)
- TCN1 (transcobalamin 1)
- TIMP2 (TIMP metallopeptidase inhibitor 2)
- TINAGL1 (tubulointerstitial nephritis antigen like 1)
- TMEM223 (transmembrane protein 223)
- TRABD (TraB domain containing)
- TRAPPC14 (trafficking protein particle complex subunit 14)
- TTPA (alpha tocopherol transfer protein)
- UNC93B1 (unc-93B1 regulator of TLR signaling)
- ZKSCAN1 (zinc finger with KRAB and SCAN domains 1)
- ZNF271P (zinc finger protein 271, pseudogene)
- ZNF35 (zinc finger protein 35)
- ZNF408 (zinc finger protein 408)
- ZNF668 (zinc finger protein 668)
